Organism: Homo sapiens
Source: Enrichr library LINCS L1000 Chem Pert
Set type: genes differentially expressed after treatment with a drug or compound
Resource: https://clue.io/

Up-regulated or higher (146):
BCKDK THRA HLA-DRA LUM ARHGAP33 OPRM1 L1CAM HPRT1 ALOX5AP ETF1 CLPX LMX1B ATP5F1D AVEN TM4SF1 TCERG1 DDB2 ERBB3 ZWINT LPCAT4 APMAP SYK TMT1A LAMB4 ATP2B3
IL22RA1 IL16 CALM1 NRP1 ITGB6 SLC27A3 NRTN JPT2 TCP10L3 CACNA1I ATXN10 TCF12 FBN1 UBE2C GRB10 ADH5 PTPN1 ASGR2 TAF1A JUN MAST2 DSG2 PLEKHH3 BLNK CENPS
PRKCI ZWILCH BTBD2 CCDC91 ST8SIA3 GGA2 PHKB CR2 ATP13A1 CDC14A HOXA10 NABP1 AMACR NALF2 EDEM3 C2CD5 EI24 TRIM13 CCND2 LDLRAP1 CCL5 P4HA2 RTN3 PLCE1 BCL10
LIF L1TD1 TJP1 CLCNKB DNAI2 VIPAS39 ENDOU CEP76 NXT1 FBXL12 ZNF287 APEH C11orf71 CCL25 EDA EHMT1 LSM14A ESR1 HUS1 DNAJC24 BLOC1S1 TBC1D13 GUF1 ARID5B UBQLN2
BCAP29 DDX31 ARHGAP35 ASRGL1 ARPP19 RAD50 MFSD1 ADRA1A EN1 DOCK9 CPNE6 CBFA2T2 GREM2 HESX1 RREB1 NRSN2 FAM234B ITGB5 NAXD PTMA GPRASP3 AQP1 PTGDR P4HB FAIM
POLE2 IFT81 MNAT1 MFNG MTMR8 ATP2A3 C1orf56 ATXN2L SLC26A1 BNIP3L ODR4 BATF CASP6 NOTCH1 ATP2B1 SNCA ITGB4 HNRNPA3 ASPA BHLHE40 APOBEC3A

Down-regulated or lower (108):
- AASS (aminoadipate-semialdehyde synthase)
- ACTL7A (actin like 7A)
- ADAM23 (ADAM metallopeptidase domain 23)
- ADCY1 (adenylate cyclase 1)
- ADSS2 (adenylosuccinate synthase 2)
- AKR7A3 (aldo-keto reductase family 7 member A3)
- ALDH9A1 (aldehyde dehydrogenase 9 family member A1)
- ALDOA (aldolase, fructose-bisphosphate A)
- ANKMY1 (ankyrin repeat and MYND domain containing 1)
- ANKRA2 (ankyrin repeat family A member 2)
- ANKRD27 (ankyrin repeat domain 27)
- ANKRD46 (ankyrin repeat domain 46)
- AP3S2 (adaptor related protein complex 3 subunit sigma 2)
- APPBP2 (amyloid beta precursor protein binding protein 2)
- ARHGAP33 (Rho GTPase activating protein 33)
- ARL3 (ARF like GTPase 3)
- ASGR1 (asialoglycoprotein receptor 1)
- ATP6V1D (ATPase H+ transporting V1 subunit D)
- BLCAP (BLCAP apoptosis inducing factor)
- BRD4 (bromodomain containing 4)
- BTD (biotinidase)
- CA4 (carbonic anhydrase 4)
- CAPN9 (calpain 9)
- CAPRIN1 (cell cycle associated protein 1)
- CCL22 (C-C motif chemokine ligand 22)
- CDC14A (cell division cycle 14A)
- CDH18 (cadherin 18)
- CDK6 (cyclin dependent kinase 6)
- CEBPB (CCAAT enhancer binding protein beta)
- CENPC (centromere protein C)
- CENPE (centromere protein E)
- CHIC2 (cysteine rich hydrophobic domain 2)
- CHMP5 (charged multivesicular body protein 5)
- CHRNG (cholinergic receptor nicotinic gamma subunit)
- CILP (cartilage intermediate layer protein)
- CLEC1B (C-type lectin domain family 1 member B)
- CLEC7A (C-type lectin domain containing 7A)
- COL4A6 (collagen type IV alpha 6 chain)
- COL5A1 (collagen type V alpha 1 chain)
- CORO1A (coronin 1A)
- COX5A (cytochrome c oxidase subunit 5A)
- CREBL2 (cAMP responsive element binding protein like 2)
- CRYZ (crystallin zeta)
- CTTN (cortactin)
- CUL9 (cullin 9)
- CYB561 (cytochrome b561)
- CYP3A43 (cytochrome P450 family 3 subfamily A member 43)
- CYP3A7 (cytochrome P450 family 3 subfamily A member 7)
- DEGS1 (delta 4-desaturase, sphingolipid 1)
- DELEC1 (deleted in esophageal cancer 1)
- DLGAP1 (DLG associated protein 1)
- DRAM1 (DNA damage regulated autophagy modulator 1)
- DSP (desmoplakin)
- DTNA (dystrobrevin alpha)
- DYNC1LI2 (dynein cytoplasmic 1 light intermediate chain 2)
- EGFR (epidermal growth factor receptor)
- EIF2B3 (eukaryotic translation initiation factor 2B subunit gamma)
- EIF4G1 (eukaryotic translation initiation factor 4 gamma 1)
- EIF5A (eukaryotic translation initiation factor 5A)
- EMC8 (ER membrane protein complex subunit 8)
- EML3 (EMAP like 3)
- EPHB1 (EPH receptor B1)
- FAM149A (family with sequence similarity 149 member A)
- FBXW4P1 (F-box and WD repeat domain containing 4 pseudogene 1)
- FH (fumarate hydratase)
- FOXO4 (forkhead box O4)
- GABRR2 (gamma-aminobutyric acid type A receptor subunit rho2)
- GAP43 (growth associated protein 43)
- GFPT1 (glutamine--fructose-6-phosphate transaminase 1)
- GTF2E2 (general transcription factor IIE subunit 2)
- GZMB (granzyme B)
- HAVCR1 (hepatitis A virus cellular receptor 1)
- HBB (hemoglobin subunit beta)
- HDAC6 (histone deacetylase 6)
- HLA-DMA (major histocompatibility complex, class II, DM alpha)
- HNRNPH2 (heterogeneous nuclear ribonucleoprotein H2)
- IL15 (interleukin 15)
- ITSN1 (intersectin 1)
- KDM4B (lysine demethylase 4B)
- KLHL21 (kelch like family member 21)
- LINC01565 (long independently transcribed non-coding RNA 1565)
- LOC644450
- MAPKBP1 (mitogen-activated protein kinase binding protein 1)
- NGRN (neugrin, neurite outgrowth associated)
- NPEPL1 (aminopeptidase like 1)
- NQO2 (N-ribosyldihydronicotinamide:quinone dehydrogenase 2)
- NRIP2 (nuclear receptor interacting protein 2)
- NRIP3 (nuclear receptor interacting protein 3)
- OXCT1 (3-oxoacid CoA-transferase 1)
- PHGDH (phosphoglycerate dehydrogenase)
- PKLR (pyruvate kinase L/R)
- PPP1R14B (protein phosphatase 1 regulatory inhibitor subunit 14B)
- PPP1R7 (protein phosphatase 1 regulatory subunit 7)
- PRRC2C (proline rich coiled-coil 2C)
- RBM6 (RNA binding motif protein 6)
- RECK (reversion inducing cysteine rich protein with kazal motifs)
- REEP4 (receptor accessory protein 4)
- RNH1 (ribonuclease/angiogenin inhibitor 1)
- RNMT (RNA guanine-7 methyltransferase)
- RPA1 (replication protein A1)
- RREB1 (ras responsive element binding protein 1)
- RUVBL1 (RuvB like AAA ATPase 1)
- STAT3 (signal transducer and activator of transcription 3)
- STAT5B (signal transducer and activator of transcription 5B)
- TAPBPL (TAP binding protein like)
- TFDP1 (transcription factor Dp-1)
- TUBB6 (tubulin beta 6 class V)
- WASHC3 (WASH complex subunit 3)

Gene set: CPC006 HCT116 6H-cot-10b-44.4
